Organism: Homo sapiens
Source: Harmonizome dataset Tahoe Therapeutics Tahoe 100M Perturbation Atlas
Set type: drug perturbation
Association: gene-drug perturbation associations by differential expression of gene following drug perturbation
Measurement: gene expression by RNA-seq

Increased expression (100):
- AKAP12 (A-kinase anchoring protein 12)
- ERRFI1 (ERBB receptor feedback inhibitor 1)
- MCL1 (MCL1 apoptosis regulator, BCL2 family member)
- PRKDC (protein kinase, DNA-activated, catalytic subunit)
- MACF1 (microtubule actin crosslinking factor 1)
- EEF1A1 (eukaryotic translation elongation factor 1 alpha 1)
- ITPR2 (inositol 1,4,5-trisphosphate receptor type 2)
- PTK2 (protein tyrosine kinase 2)
- GRAMD1B (GRAM domain containing 1B)
- TPM3 (tropomyosin 3)
- MTHFD1L (methylenetetrahydrofolate dehydrogenase (NADP+ dependent) 1 like)
- HNRNPA1 (heterogeneous nuclear ribonucleoprotein A1)
- THSD4 (thrombospondin type 1 domain containing 4)
- AGAP1 (ArfGAP with GTPase domain, ankyrin repeat and PH domain 1)
- PABPC1 (poly(A) binding protein cytoplasmic 1)
- PPP6R3 (protein phosphatase 6 regulatory subunit 3)
- IMMP2L (inner mitochondrial membrane peptidase subunit 2)
- RAD51B (RAD51 paralog B)
- LRPPRC (leucine rich pentatricopeptide repeat containing)
- FMNL2 (formin like 2)
- USP34 (ubiquitin specific peptidase 34)
- SEMA3C (semaphorin 3C)
- PDE4D (phosphodiesterase 4D)
- CEP192 (centrosomal protein 192)
- JMJD1C (jumonji domain containing 1C)
- DNAJC5 (DnaJ heat shock protein family (Hsp40) member C5)
- MKI67 (marker of proliferation Ki-67)
- SETD5 (SET domain containing 5)
- ZCCHC7 (zinc finger CCHC-type containing 7)
- CDK17 (cyclin dependent kinase 17)
- WDR43 (WD repeat domain 43)
- FAM168A (family with sequence similarity 168 member A)
- ZFAND3 (zinc finger AN1-type containing 3)
- MYH9 (myosin heavy chain 9)
- UBC (ubiquitin C)
- ANO6 (anoctamin 6)
- YAP1 (Yes1 associated transcriptional regulator)
- PYGL (glycogen phosphorylase L)
- FAF1 (Fas associated factor 1)
- SLC2A3 (solute carrier family 2 member 3)
- CSGALNACT1 (chondroitin sulfate N-acetylgalactosaminyltransferase 1)
- ASH1L (ASH1 like histone lysine methyltransferase)
- SLC4A7 (solute carrier family 4 member 7)
- HERC4 (HECT and RLD domain containing E3 ubiquitin protein ligase 4)
- AFF3 (ALF transcription elongation factor 3)
- EXT1 (exostosin glycosyltransferase 1)
- KCNMA1 (potassium calcium-activated channel subfamily M alpha 1)
- CSDE1 (cold shock domain containing E1)
- PRELID2 (PRELI domain containing 2)
- PUM1 (pumilio RNA binding family member 1)
- RICTOR (RPTOR independent companion of MTOR complex 2)
- DOCK5 (dedicator of cytokinesis 5)
- HSPA9 (heat shock protein family A (Hsp70) member 9)
- ACTR3 (actin related protein 3)
- ATP13A3 (ATPase 13A3)
- EML4 (EMAP like 4)
- BABAM2 (BRISC and BRCA1 A complex member 2)
- BRD2 (bromodomain containing 2)
- DHX15 (DEAH-box helicase 15)
- RABGAP1L (RAB GTPase activating protein 1 like)
- HMGA2 (high mobility group AT-hook 2)
- MKLN1 (muskelin 1)
- ITGB1 (integrin subunit beta 1)
- ANKRD36 (ankyrin repeat domain 36)
- SYNE2 (spectrin repeat containing nuclear envelope protein 2)
- ZNF638 (zinc finger protein 638)
- YWHAE (tyrosine 3-monooxygenase/tryptophan 5-monooxygenase activation protein epsilon)
- SHANK2 (SH3 and multiple ankyrin repeat domains 2)
- MSN (moesin)
- GBE1 (1,4-alpha-glucan branching enzyme 1)
- NUP58 (nucleoporin 58)
- KDM2A (lysine demethylase 2A)
- NCKAP1 (NCK associated protein 1)
- VMP1 (vacuole membrane protein 1)
- EIF4G2 (eukaryotic translation initiation factor 4 gamma 2)
- UBE2H (ubiquitin conjugating enzyme E2 H)
- ASAP1 (ArfGAP with SH3 domain, ankyrin repeat and PH domain 1)
- TRIP12 (thyroid hormone receptor interactor 12)
- PDE10A (phosphodiesterase 10A)
- GMDS (GDP-mannose 4,6-dehydratase)
- PTPN12 (protein tyrosine phosphatase non-receptor type 12)
- SFPQ (splicing factor proline and glutamine rich)
- SP3 (Sp3 transcription factor)
- HUWE1 (HECT, UBA and WWE domain containing E3 ubiquitin protein ligase 1)
- EIF2AK2 (eukaryotic translation initiation factor 2 alpha kinase 2)
- SRPK1 (SRSF protein kinase 1)
- FNDC3B (fibronectin type III domain containing 3B)
- BNIP3L (BCL2 interacting protein 3 like)
- PITPNC1 (phosphatidylinositol transfer protein cytoplasmic 1)
- ZFC3H1 (zinc finger C3H1-type containing)
- OGT (O-linked N-acetylglucosamine (GlcNAc) transferase)
- TRA2A (transformer 2 alpha homolog)
- EIF4G3 (eukaryotic translation initiation factor 4 gamma 3)
- PTPRN2 (protein tyrosine phosphatase receptor type N2)
- EXOC4 (exocyst complex component 4)
- CCNL1 (cyclin L1)
- ITGA2 (integrin subunit alpha 2)
- DDAH1 (dimethylarginine dimethylaminohydrolase 1)
- DIAPH2 (diaphanous related formin 2)
- MED13L (mediator complex subunit 13L)

Decreased expression (100):
GAPDH VIM TMSB10 RPL12 RPS21 RPS3 TPT1 TFPI2 RPL26 MT2A HSP90B1 HSPA5 RPLP1 RPL35A MYL12B RPL37A RPL34 RPS8 RPS27A PTMA RPL5 RPL38 FTL ACTG1 RPL32
RPL8 RPS24 RPS29 RPS4X RPLP0 RPL9 RPL31 RPLP2 RPL11 RPL19 VDAC1 RPS27 GNAS RPS19 ATP5F1E YBX3 PFN1 RPL36 RPS15 BSG RPS12 RPS5 EGR1 RPL23 NFE2L2
RACK1 RPL37 TPI1 RPL35 MYL12A GSTP1 RPL17-C18orf32 IGF1R PDIA4 RPS6 RPS16 RPL28 HSP90AB1 RPS23 ATF6 RPL13A NAP1L1 LOC112694756 EIF1 EIF4A1 TXNRD1 ATP5F1B RPS13 RPS25 RPS10
RPS17 NME2 ARL6IP1 KDSR RPL18 CALM2 HMGA1 RPL30 RAN GARS1 UBTF EEF2 RPS20 SRP72 ZFR RPS2 UBB STAT1 POLR2A TAX1BP1 ZCRB1 TBCA RPS14 LMAN1 KMT2A

Set: Canagliflozin_NCI-H23
Canagliflozin perturbation in NCI-H23 cell line (Tahoe Therapeutics)
